Organism: Homo sapiens
Source: Harmonizome dataset Tahoe Therapeutics Tahoe 100M Perturbation Atlas
Set type: drug perturbation
Association: gene-drug perturbation associations by differential expression of gene following drug perturbation
Measurement: gene expression by RNA-seq

Increased expression (100):
HSP90B1, HSP90AB1, PTMA, MT2A, GOLGA4, CALR, XPO1, CANX, DLG1, RPL37A, SET, KTN1, PGK1, TXNIP, PDIA6, GPRC5A, FTL, HNRNPU, TMSB4X, MT1E, RPL23, SRP54, PDIA3, BRWD1, TOP2A,
ERO1A, SBF2, P4HA1, NUP58, RNF145, TMSB10, TMF1, PKM, EEF2, ENO1, TTC3, SPAG9, HDGF, HILPDA, TPR, KDM2A, LMAN1, S100A9, SEPTIN7, RAB6A, PPP2R2A, MLLT10, P4HB, RPS3, EPRS1,
TAF15, WSB1, RPL36, RPS12, IBTK, EIF1, GNPDA1, PAFAH1B1, PRRC2C, UBR2, NPM1, PNISR, KMT2C, SEC63, HSP90AA1, LDHA, FXR1, ATXN2, MAP4K5, PRPF40A, TPM4, RPL17-C18orf32, RACK1, TIMP2, FNBP1L,
RPL27A, HSPD1, HELZ, ZNF292, EGLN1, ENO2, UACA, DDIT4, WAC, MBNL2, TPI1, NUCB2, EPHA4, SEC23A, HNRNPA1, CD109, COPB1, RIOK3, ALDH7A1, DYNC1H1, CNBP, ZC3HAV1, AKAP9, ARID4B, SMCHD1

Decreased expression (100):
GAPDH, TM4SF1, TXNRD1, SLC38A2, PSD3, SLC4A7, TP63, DST, ERRFI1, ASAP1, JMJD1C, NFAT5, ARHGAP5, CD44, ITGB1, TPT1, PDE10A, VMP1, SCD, WARS1, EGR1, TFPI, RASSF8, RASAL2, CAPRIN2,
EMP1, WWTR1, RTN4, GCLM, TRIP12, ZSWIM6, IL1RAPL1, GPAT3, ACTG1, RAB7A, BCAR3, NFE2L2, RUNX1, VIM, GBE1, KPNA4, SPIDR, CXCL8, KLF6, FTH1, SLC20A1, YWHAZ, ZNF217, FUS, RPS6KA3,
SPRY4, ERBIN, SOD2, FLNB, FER, PHLDA1, ZBTB38, SEMA3A, TNFRSF10B, DDX5, SMURF1, AHNAK, EZR, YBX3, SQSTM1, PABPC1, ZFP36L1, H1-0, TBL1XR1, SDK1, MKI67, ANXA1, TRIO, USP34, CCNL1,
ZMYND8, OSMR, PLSCR1, TNFRSF10D, GSK3B, NAMPT, RFFL, TSC22D1, ADAM10, RERE, EIF4G3, CMSS1, HNRNPA2B1, NT5E, MCTP1, KDM4C, PDE4D, IARS1, RPS24, SGMS2, CENPF, RAB27B, LPIN1, BRAF, NIPBL

Gene list: Loperamide (hydrochloride)_MIA PaCa-2
Loperamide (hydrochloride) perturbation in MIA PaCa-2 cell line (Tahoe Therapeutics)
